Organism: Homo sapiens
Source: CM4AI KOLF21J CRISPRi Gene Perturbation Atlas, Harmonizome

Up-regulated genes (325):
ABCA13, ABCC9, ABCG8, ABTB1, ADAMDEC1, ADAP1, ADAT3, ADGRE3, ADORA1, AEBP2, AGMO, ALOX15, ANAPC2, ANKRD1, ANO3, AQP4, AR, ARHGAP24, ARHGAP30, ARRDC4, ASB12, ASCC3, ATP4A, ATP5MGL, ATP6V0D2,
B3GNT8, BACE2, BBS9, BCO1, BDP1, BLNK, BNIPL, BPIFB4, BTBD18, BTG2, BTK, C11orf52, C12orf42, C19orf44, C20orf202, CADM2, CALML5, CBY3, CCDC17, CCDC38, CCER2, CCR9, CD52, CD53, CDC42EP5,
CEBPA, CELA3B, CFAP61, CFAP74, CFAP97D2, CFI, CHD5, CHIT1, CHRNB4, CHRNG, CHST10, CHST5, CLCF1, CLUL1, CNOT8, CNR1, COL11A2, COX7B2, CRHBP, CRIP2, CSTPP1, CTSF, CYP11A1, CYP26A1, CYP2C8,
CYP2E1, CYS1, CYSRT1, DCP1B, DCTN6, DDX43, DLX2, DNAH11, DNTT, DOCK3, DQX1, DRC1, DRC11L, DUSP15, DUSP4, EDARADD, EFCAB7, ELL3, ENPP4, ENTHD1, EPB41L5, EQTN, ERVV-2, ETV7, EXOC2,
FAM193B, FAM89B, FBLN7, FBXL13, FBXO22, FCER1G, FGD4, FRMPD2, FTCD, GAD1, GALNT10, GALNT13, GDAP1, GGCX, GINS1, GIPR, GJD2, GLUD2, GNGT2, GP1BA, GPR171, GPR78, GRAMD2A, GREM2, GZMM,
H2AC19, H2AC25, H2AC4, H2AC6, H2BC11, H2BC12, H4C6, H4C8, HAL, HDAC8, HEATR9, HES3, HFE, HGF, HMGCLL1, HPGD, HPGDS, HSBP1L1, HTR1E, HUS1B, IDO2, IFI35, IFIH1, IGFBPL1, IL17D,
IL17RD, IL1R2, IL40, ITGA11, ITIH1, IZUMO4, KCNIP3, KCNRG, KCTD4, KHDRBS2, KIAA1549, KLK13, KRT17, KRT71, KRTAP13-4, LAT, LDB3, LDHC, LEP, LGALS14, LGALS4, LRIT3, LRRC63, LST1, LTBP2,
MAB21L1, MAFF, MAGEB17, MAGIX, MAP2K5, MAP9, MARS1, MDGA1, MEP1B, MESP1, MMP19, MMS22L, MRC1, MROH6, MROH8, MRPL32, MT1G, MT1M, MTMR11, MYL7, MYOCOS, NEK4, NGF, NIM1K, NIN,
NINL, NLRP14, NMUR1, NOD2, NOL11, NPIPB6, NR4A3, NRBP2, NXPH2, ODAD1, OGT, OR2B2, OVCH2, OVOL3, P2RX3, PARP9, PCDHA2, PCDHAC1, PCDHB16, PCDHB9, PCDHGA8, PCNX1, PDE4D, PDE7B, PENK,
PHEX, PLA2G2E, PNMA8C, POGLUT3, POLR1A, POSTN, POTEE, PPP6R3, PPRC1, PRDM1, PREP, PRICKLE4, PRIMPOL, PSCA, PTAFR, PTPRQ, QSOX2, RAD21L1, RAD54L2, RAG1, RALGAPA2, RBM39, REN, RGPD3, RGPD4,
RGS22, RNASEL, RNF112, RORA, RPGR, RPL39L, RSPO3, RTF2, S100A11, S100A2, S100Z, SASH1, SCLT1, SGK2, SIM1, SKOR1, SLA2, SLC14A1, SLC14A2, SLC36A3, SLC45A2, SLC66A2, SLC6A1, SLC6A2, SMTNL1,
SOX30, SP6, SPAAR, SPAM1, SPATA18, STK39, STMN4, STYK1, SYPL2, SYT15, SYTL4, TCAP, TCEA3, TCEAL2, TERB1, TEX11, TMED6, TMEM138, TMEM151A, TMEM176A, TMEM39A, TMIGD2, TMPRSS11D, TMPRSS15, TNIK,
TNRC18, TSKS, TSSK6, TTBK2, TTLL5, UEVLD, UNC13A, UNC93A, UPK1B, UPK3BL2, URGCP, USP26, WBP2NL, WDPCP, YPEL4, ZBED4, ZBTB20, ZBTB21, ZFP57, ZMAT3, ZNF230, ZNF467, ZNF491, ZNF763, ZNF888

Silenced gene: DDX20
